Gene list: PPM1F
Organism: Homo sapiens
Source: Harmonizome dataset CM4AI KOLF21J CRISPRi Gene Perturbation Atlas
Set type: gene perturbation
Association: gene-gene perturbation associations by differential expression of gene A following perturbation of gene B
Measurement: gene expression by RNA-seq
protein phosphatase, Mg2+/Mn2+ dependent, 1F. The protein encoded by this gene is a member of the PP2C family of Ser/Thr protein phosphatases. PP2C family members are known to be negative regulators of cell stress response pathways. This phosphatase can interact with Rho guanine nucleotide exchange factors (PIX), and thus block the effects of p21-activated kinase 1 (PAK), a protein kinase mediating biological effects downstream of Rho GTPases. Calcium/calmodulin-dependent protein kinase II gamma (CAMK2G/CAMK-II) is found to be one of the substrates of this phosphatase. The overexpression of this phosphatase or CAMK2G has been shown to mediate caspase-dependent apoptosis. An alternatively spliced transcript variant has been identified, but its full-length nature has not been determined. [provided by RefSeq, Jul 2008] (NCBI Entrez Gene Database, 9647)

Increased expression (283):
NDST4, USP50, SPNS2, PARP10, KHDC3L, RLN1, PLK5, CCDC38, DLL4, IL6R, RASSF6, RPL3L, HAS1, AVPR2, RAX, FOXA2, SLC35G5, TBX15, SH2D6, GJB3, DAPP1, KCNMB1, GFI1, OTUD6A, CLEC14A,
ATP1A4, ICAM4, OXER1, OR51I2, MMP10, TAS2R46, NXF2, PPP1R3G, ZPLD1, SLX1A, TEX35, CD34, FXYD2, SOST, GRP, OVCH1, ETV7, PODNL1, FAM181B, TP53INP2, TXNDC17, RNASE1, ST8SIA4, DHRS2, FOXP3,
PGAM4, OR9H1, FCMR, MAGIX, TBX10, ARL14EPL, OR7D2, CLEC6A, CSAG2, MS4A5, COX8C, OOSP1, LMNTD2, DNAAF1, PNLIPRP2, OR2I1, DNAAF19, SYSRN, H1-8, CABCOCO1, TBXT, FAM237B, SMIM41, CCDC9B, TYROBP,
SLC10A1, MYH15, SLC22A14, GPR75, RNF17, CD274, IL11RA, CARD18, UCN, SLC5A8, ADGRE3, CELF3, CYP26C1, ISM2, DDX47, NHLRC1, DMBX1, C1orf162, S1PR5, CXCL16, CATSPER1, CBLN3, PTGDR2, DMP1, KLHL31,
RSPH6A, DMRTC1, SLC25A34, SH2D1A, CLEC4A, HIGD2B, DAW1, PRM1, UBQLNL, CXCR2, ANKRD63, HSPA1L, TCEA3, ARHGAP20, NACA2, LY6G6D, RBBP8NL, MYF6, MYLK2, KCNK3, ABCG8, LOXHD1, TRIM7, GPR61, SMIM23,
SPEF1, TEKT1, HELT, PPP1R14D, P2RX1, KLK11, LRRC15, KLK5, SHC4, CLEC18C, ENTPD2, INSM1, MAP3K19, DLX3, EMX2, GSTA3, DMRT2, NT5DC4, CLEC4F, TBXA2R, FSHR, RPA4, FUT5, POTEJ, KMO,
ZNF835, TYR, CMPK2, NUTM2B, RASA4, KCNA7, HLA-DMB, CARD9, ANKRD33, DBX2, OR14A16, SLC18A2, GH1, APOM, KCNH4, PRAP1, CD86, NGB, KRT15, EPN3, NAT16, FCN3, MAGEB17, GOLGA8R, GOLGA8H,
OR1B1, ADIRF, WSCD2, GJD3, LOC105378220, TSR1, ZSCAN20, CXCL17, EMD, IK, BARX1, UQCRH, NLN, FKBP4, THAP10, SF3B1, FAM50B, TMEM213, NOTO, MUCL3, CA9, BSDC1, ALG1, NUDT5, TOB1,
HLA-DRA, MTMR11, ZNF708, SYCE2, TOM1, NPHP4, LSM8, ADAMTS9, KRT10, CYP2B6, SEPTIN6, TPM1, NRK, UBE2T, LYPLA1, SPATA32, PTX3, PDZD7, AKR7L, SNRNP48, NXT2, RELA, TRA2A, TEX14, SRP9,
SMAP2, S1PR2, RND3, GLUD1, NHP2, LIPT2, DLGAP1, FAM216A, SGK1, KCNB1, PWWP3B, RSAD1, ATP8B1, IDI1, HSPA13, VEGFB, RET, SPINT2, MFHAS1, WDR83, DRC9, CD109, PARK7, WFDC3, CILK1,
FOXO3B, DGUOK, SOX5, POMP, HSD17B8, FSD1, OSBPL9, GRAMD1C, RBM8A, RPL35A, SCAMP2, SAYSD1, THAP11, TMEM97, FBF1, AK1, KCNMA1, JKAMP, SUMO1, PSMD7, CPSF3, GANAB, SGSM3, MRPL43, SLCO6A1,
NDUFB7, BEX3, HSPE1, DCDC1, FDXR, MUC3A, RPL30, ADPRS

Decreased expression (118):
FAS, FNDC5, COL9A2, TICAM2, CDH26, HCN3, CDYL, PEX39, ST6GAL1, PON1, PLIN4, EQTN, TNNI1, PLET1, IQCJ, CBY3, CRIP2, RGL4, BHLHE40, SLC23A1, CD300A, EIF3CL, SHC2, NUDT18, SBK2,
TNNI3K, ADRA2A, LMX1B, CFAP73, DEUP1, TEDC1, RAB36, THSD8, VSTM1, CNGB3, PCDHB15, FCER1G, CYP3A7, WDR88, RBM43, SLC15A1, GLDN, MAT2B, SNAPC3, INPP5B, CNTN3, SCRN3, MCFD2, CREBL2, GIPC2,
GRAMD1B, DCAF11, DAAM2, SNAI3, RNF121, STC1, SNX24, FAT3, SCUBE2, FKBP2, DENND3, FERMT1, SLC35A3, ZNF527, BCL6B, MITF, CDH22, UQCRC2, GARIN5A, PPP1R12A, ZNF223, CLASP1, DERL3, PLAC8, CDH6,
NUTM1, CREB3L2, RB1, UBE2H, TRAPPC10, ABCF2, IFI6, FPGT, SLC1A2, NXNL2, NBPF14, NDE1, NIPAL3, KBTBD2, TTC32, FAM241B, GUCD1, FUCA1, PNPLA4, MED17, PLOD1, BCL7A, MED15, DEPDC7, PPM1F,
PLEKHG6, STEAP2, B3GALT1, YIF1B, TAPBP, ANAPC7, GGA3, NAV1, ATP6AP1, CFAP161, SH3GLB2, COL4A2, POLR2B, MB21D2, PGGHG, NCOA7, TC2N, LIMS1
